CPC013 HEPG2 6H-BRD-K83336168-10.0
Homo sapiens, Enrichr library LINCS L1000 Chem Pert

Set type: genes differentially expressed after treatment with a drug or compound
Resource: https://clue.io/

Up-regulated or higher (70):
FAM13B, SMAD3, C11orf71, PTK2B, SLC26A1, ZSCAN12, BTF3P11, CHD5, PRCP, GRN, STUM, ATP2A3, ACSL5, ACKR4, CCDC59, NFIB, LAMB4, AAK1, ANKFY1, RREB1, CD47, CEP104, IPO13, STX1A, DNTTIP2,
HEY1, CDC25C, ZRSR2, COLQ, BNIP3, POLR1HASP, EPS8L1, NR2E3, FNDC3A, ZNF287, ZNHIT1, BAHD1, DMPK, HOXA10, CCND2, ZNF84, HEMK1, HLTF, TAF1A, CCR3, ZP2, CASP10, CD52, CD44, ZPBP,
CYFIP1, ARHGAP35, TIPARP, APLNR, C1QB, GORASP2, RAD50, RASA1, ZNF839, CETN3, ELAC2, PYGL, DTNB, TWF2, IFNA2, GAR1, ARL6IP4, CDC40, TMT1A, AMZ2

Down-regulated or lower (79):
- ABCB8 (ATP binding cassette subfamily B member 8)
- ACO2 (aconitase 2)
- ADK (adenosine kinase)
- AKIRIN2-AS1
- AKR1A1 (aldo-keto reductase family 1 member A1)
- ALDOB (aldolase, fructose-bisphosphate B)
- ALOX5AP (arachidonate 5-lipoxygenase activating protein)
- ALPK1 (alpha kinase 1)
- AOAH (acyloxyacyl hydrolase)
- APEH (acylaminoacyl-peptide hydrolase)
- AREG (amphiregulin)
- ARID3B (AT-rich interaction domain 3B)
- ARID5B (AT-rich interaction domain 5B)
- ATXN10 (ataxin 10)
- AURKB (aurora kinase B)
- BMP10 (bone morphogenetic protein 10)
- BZW1 (basic leucine zipper and W2 domains 1)
- C1orf35 (chromosome 1 open reading frame 35)
- CA4 (carbonic anhydrase 4)
- CACNA1I (calcium voltage-gated channel subunit alpha1 I)
- CARMIL1 (capping protein regulator and myosin 1 linker 1)
- CBFA2T2 (CBFA2/RUNX1 partner transcriptional co-repressor 2)
- CBX3 (chromobox 3)
- CENPS (centromere protein S)
- CGREF1 (cell growth regulator with EF-hand domain 1)
- CH25H (cholesterol 25-hydroxylase)
- CHAC1 (ChaC glutathione specific gamma-glutamylcyclotransferase 1)
- CHD7 (chromodomain helicase DNA binding protein 7)
- CLDN15 (claudin 15)
- CNTLN (centlein)
- COPS7B (COP9 signalosome subunit 7B)
- CPN2 (carboxypeptidase N subunit 2)
- CSGALNACT2 (chondroitin sulfate N-acetylgalactosaminyltransferase 2)
- CTTN (cortactin)
- CUL4A (cullin 4A)
- CYP51A1 (cytochrome P450 family 51 subfamily A member 1)
- DBI (diazepam binding inhibitor, acyl-CoA binding protein)
- DDR2 (discoidin domain receptor tyrosine kinase 2)
- DDX4 (DEAD-box helicase 4)
- DENR (density regulated re-initiation and release factor)
- DPF2 (double PHD fingers 2)
- DPYSL4 (dihydropyrimidinase like 4)
- DRAM1 (DNA damage regulated autophagy modulator 1)
- FCER2 (Fc epsilon receptor II)
- FUT9 (fucosyltransferase 9)
- GNAT1 (G protein subunit alpha transducin 1)
- GOLGA1 (golgin A1)
- GTF3A (general transcription factor IIIA)
- HDAC6 (histone deacetylase 6)
- HUS1 (HUS1 checkpoint clamp component)
- INE1 (inactivation escape 1)
- INF2 (inverted formin 2)
- ING1 (inhibitor of growth family member 1)
- INTS9 (integrator complex subunit 9)
- ITGA4 (integrin subunit alpha 4)
- ITGB3BP (integrin subunit beta 3 binding protein)
- LDAH (lipid droplet associated hydrolase)
- NALF2 (NALCN channel auxiliary factor 2)
- NCR1 (natural cytotoxicity triggering receptor 1)
- NPAS2 (neuronal PAS domain protein 2)
- NSUN6 (NOP2/Sun RNA methyltransferase 6)
- OXA1L (OXA1L mitochondrial inner membrane insertase)
- PLEKHH3 (pleckstrin homology, MyTH4 and FERM domain containing H3)
- POLR2I (RNA polymerase II subunit I)
- PRAF2 (PRA1 domain family member 2)
- PTN (pleiotrophin)
- RAI14 (retinoic acid induced 14)
- REEP5 (receptor accessory protein 5)
- RLBP1 (retinaldehyde binding protein 1)
- SMNDC1 (survival motor neuron domain containing 1)
- SORBS3 (sorbin and SH3 domain containing 3)
- TAF6 (TATA-box binding protein associated factor 6)
- TAPBPL (TAP binding protein like)
- TMCO1 (transmembrane and coiled-coil domains 1)
- TXNRD1 (thioredoxin reductase 1)
- WASHC5 (WASH complex subunit 5)
- XRCC4 (X-ray repair cross complementing 4)
- ZNF365 (zinc finger protein 365)
- ZNF768 (zinc finger protein 768)
